dimethadione
Homo sapiens, Harmonizome dataset LINCS L1000 CMAP Chemical Perturbation Consensus Signatures

Set type: small molecule perturbation
Association: gene-small molecule associations by differential expression of gene following small molecule perturbation
Measurement: gene expression by L1000 assay

Increased expression (12):
- MAP7 (microtubule associated protein 7)
- AUTS2 (activator of transcription and developmental regulator AUTS2)
- MCTP2 (multiple C2 and transmembrane domain containing 2)
- STAMBPL1 (STAM binding protein like 1)
- CHEK1 (checkpoint kinase 1)
- AQP3 (aquaporin 3 (Gill blood group))
- RBM34 (RNA binding motif protein 34)
- CUBN (cubilin)
- HAO2 (hydroxyacid oxidase 2)
- EXOC3 (exocyst complex component 3)
- ZNF549 (zinc finger protein 549)
- QPRT (quinolinate phosphoribosyltransferase)

Decreased expression (2):
- CSHL1 (chorionic somatomammotropin hormone like 1)
- SNHG32 (small nucleolar RNA host gene 32)
